Organism: Mus musculus
Source: Enrichr library HDSigDB Mouse 2021
Set type: gene signatures collected for Huntington's disease research
Resource: https://www.hdinhd.org/

Genes (134):
- Becn1 (beclin 1, autophagy related)
- Csnk2b (casein kinase 2, beta polypeptide)
- Mkrn1 (makorin, ring finger protein, 1)
- Fech (ferrochelatase)
- Znhit1 (zinc finger, HIT domain containing 1)
- Med19 (mediator complex subunit 19)
- Ehbp1 (EH domain binding protein 1)
- Ttc14 (tetratricopeptide repeat domain 14)
- Arl8a (ADP-ribosylation factor-like 8A)
- Ntrk3 (neurotrophic tyrosine kinase, receptor, type 3)
- Sf3b5 (splicing factor 3b, subunit 5)
- Cand1 (cullin associated and neddylation disassociated 1)
- Tmem234 (transmembrane protein 234)
- Kif3b (kinesin family member 3B)
- Pin1rt1 (peptidyl-prolyl cis/trans isomerase, NIMA-interacting 1, retrogene 1)
- Bub3 (BUB3 mitotic checkpoint protein)
- Clstn2 (calsyntenin 2)
- Cfap20 (cilia and flagella associated protein 20)
- Mphosph8 (M-phase phosphoprotein 8)
- Trim3 (tripartite motif-containing 3)
- Cfl1 (cofilin 1, non-muscle)
- Ndufs5 (NADH:ubiquinone oxidoreductase core subunit S5)
- Arpc1a (actin related protein 2/3 complex, subunit 1A)
- Drc3 (dynein regulatory complex subunit 3)
- Ilrun (inflammation and lipid regulator with UBA-like and NBR1-like domains)
- Cpd (carboxypeptidase D)
- Decr2 (2-4-dienoyl-Coenzyme A reductase 2, peroxisomal)
- Desi2 (desumoylating isopeptidase 2)
- Polr2e (polymerase (RNA) II (DNA directed) polypeptide E)
- Ube2n (ubiquitin-conjugating enzyme E2N)
- Dag1 (dystroglycan 1)
- Herpud1 (homocysteine-inducible, endoplasmic reticulum stress-inducible, ubiquitin-like domain member 1)
- Rabggta (Rab geranylgeranyl transferase, a subunit)
- Ddx54 (DEAD box helicase 54)
- Med27 (mediator complex subunit 27)
- Sumo3 (small ubiquitin-like modifier 3)
- Prkag2 (protein kinase, AMP-activated, gamma 2 non-catalytic subunit)
- Rangap1 (RAN GTPase activating protein 1)
- Btrc (beta-transducin repeat containing protein)
- Septin6 (septin 6)
- Eloc (elongin C)
- Csnk1d (casein kinase 1, delta)
- Ipo5 (importin 5)
- Zswim7 (zinc finger SWIM-type containing 7)
- Rpl22 (ribosomal protein L22)
- Grwd1 (glutamate-rich WD repeat containing 1)
- Nubp2 (nucleotide binding protein 2)
- Golga4 (golgin A4)
- Wdr74 (WD repeat domain 74)
- Slc35b1 (solute carrier family 35, member B1)
- Dctn3 (dynactin 3)
- Slc3a2 (solute carrier family 3 (activators of dibasic and neutral amino acid transport), member 2)
- Thtpa (thiamine triphosphatase)
- Gipc1 (GIPC PDZ domain containing family, member 1)
- Nol11 (nucleolar protein 11)
- Ufc1 (ubiquitin-fold modifier conjugating enzyme 1)
- Smap1 (small ArfGAP 1)
- Dhrs7b (dehydrogenase/reductase 7B)
- Gucy1b1 (guanylate cyclase 1, soluble, beta 1)
- Maf1 (MAF1 homolog, negative regulator of RNA polymerase III)
- Coasy (Coenzyme A synthase)
- Eef1a2 (eukaryotic translation elongation factor 1 alpha 2)
- Ldb1 (LIM domain binding 1)
- Gorasp2 (golgi reassembly stacking protein 2)
- Smim7 (small integral membrane protein 7)
- Hk1 (hexokinase 1)
- Cbr4 (carbonyl reductase 4)
- Cops7a (COP9 signalosome subunit 7A)
- Mef2a (myocyte enhancer factor 2A)
- Nicn1 (nicolin 1)
- Selenos (selenoprotein S)
- Dapk3 (death-associated protein kinase 3)
- Cldnd1 (claudin domain containing 1)
- Cipc (CLOCK interacting protein, circadian)
- Rab18 (RAB18, member RAS oncogene family)
- Map1lc3b (microtubule-associated protein 1 light chain 3 beta)
- Pank3 (pantothenate kinase 3)
- Pdia6 (protein disulfide isomerase associated 6)
- Napb (N-ethylmaleimide sensitive fusion protein attachment protein beta)
- Pecr (peroxisomal trans-2-enoyl-CoA reductase)
- Ier3ip1 (immediate early response 3 interacting protein 1)
- Polr1c (polymerase (RNA) I polypeptide C)
- Cacfd1 (calcium channel flower domain containing 1)
- Puf60 (poly-U binding splicing factor 60)
- Med8 (mediator complex subunit 8)
- Ppp3cb (protein phosphatase 3, catalytic subunit, beta isoform)
- Pomp (proteasome maturation protein)
- Rab24 (RAB24, member RAS oncogene family)
- Atg10 (autophagy related 10)
- Sec23a (SEC23 homolog A, COPII coat complex component)
- Wwox (WW domain-containing oxidoreductase)
- Enoph1 (enolase-phosphatase 1)
- Bdh1 (3-hydroxybutyrate dehydrogenase, type 1)
- Fyttd1 (forty-two-three domain containing 1)
- Mlf2 (myeloid leukemia factor 2)
- Coa3 (cytochrome C oxidase assembly factor 3)
- Ppp5c (protein phosphatase 5, catalytic subunit)
- Slc33a1 (solute carrier family 33 (acetyl-CoA transporter), member 1)
- Zdhhc7 (zinc finger, DHHC domain containing 7)
- Rnps1 (RNA binding protein with serine rich domain 1)
- Mul1 (mitochondrial ubiquitin ligase activator of NFKB 1)
- Cnpy3 (canopy FGF signaling regulator 3)
- Bicd1 (BICD cargo adaptor 1)
- Txn2 (thioredoxin 2)
- Mrpl37 (mitochondrial ribosomal protein L37)
- Ergic1 (endoplasmic reticulum-golgi intermediate compartment 1)
- Abcc5 (ATP-binding cassette, sub-family C member 5)
- Sae1 (SUMO1 activating enzyme subunit 1)
- Tsr3 (TSR3 20S rRNA accumulation)
- Pes1 (pescadillo ribosomal biogenesis factor 1)
- Atg101 (autophagy related 101)
- Sfrp2 (secreted frizzled-related protein 2)
- Atp9a (ATPase, class II, type 9A)
- Chtop (chromatin target of PRMT1)
- Ddi2 (DNA-damage inducible protein 2)
- Psmd13 (proteasome (prosome, macropain) 26S subunit, non-ATPase, 13)
- Ormdl3 (ORM1-like 3 (S. cerevisiae))
- Nfu1 (NFU1 iron-sulfur cluster scaffold)
- Nlk (nemo like kinase)
- Degs1l (delta 4-desaturase, sphingolipid 1 like)
- Rpl5 (ribosomal protein L5)
- Surf4 (surfeit gene 4)
- Mff (mitochondrial fission factor)
- Oaz1 (ornithine decarboxylase antizyme 1)
- Sgk1 (serum/glucocorticoid regulated kinase 1)
- Ssu72 (Ssu72 RNA polymerase II CTD phosphatase homolog (yeast))
- Tollip (toll interacting protein)
- Zfand3 (zinc finger, AN1-type domain 3)
- Iars2 (isoleucine-tRNA synthetase 2, mitochondrial)
- Ehmt2 (euchromatic histone lysine N-methyltransferase 2)
- Naxe (NAD(P)HX epimerase)
- Csnk1e (casein kinase 1, epsilon)
- Cd47 (CD47 antigen (Rh-related antigen, integrin-associated signal transducer))
- Cops4 (COP9 signalosome subunit 4)

Gene list: Cingulate (Layer 5 And 6), Somatosensory (Layer 5), And Basolateral Amygdala Pyramidal Neuron Gene Module 2 PMID19638972
Study: PMID:19638972
